BRD-K28296557_Akt inhibitor IV_HT29_6.0_h_10.0_um
Homo sapiens, Harmonizome dataset LINCS L1000 CMAP Signatures of Differentially Expressed Genes for Small Molecules

Set type: small molecule perturbation
Association: gene-small molecule associations by differential expression of gene following small molecule perturbation
Measurement: gene expression by L1000 assay

Increased expression (152):
1060P11.3 AARS1 AKAP13 APOBEC3B ARG2 ARHGEF2 ARMCX3 ASNS ATF4 ATF6 BACH1 BAG3 BCL6 BTG1 CARS1 CCNG2 CCPG1 CDK19 CDKN1A CEBPG CHAC1 CLIC4 CREB3L2 CSTA CTH
CTNNA1 DDIT3 DDIT4 DENND5A DNAJB1 DNAJB9 DNAJC3 DRAM1 DUSP1 EDEM1 EIF1 EIF2AK3 EIF2S2 EIF4EBP1 EIF5 ELL2 EPAS1 EZR FADS1 FBN2 FHL2 FKBP14 FOSL2 FOXO3 FTH1
GADD45A GARS1 GFPT1 GLRX GOLGB1 GRB10 H1-0 HBP1 HERPUD1 HMGCS1 HMOX1 HSPA13 HSPA5 HSPA6 HYOU1 IER5 IFRD1 IGF2BP3 IGHD IL6ST INHBE IRF9 JMJD6 JUN JUND
KDM3A KLHL24 KYNU LARP6 LDLR MAFF MAP1LC3B MARS1 MBNL2 MFAP5 MID1IP1 MKNK2 MME MOCOS MTHFD2 MXI1 MYO1D NEB NFIL3 NFKBIA NIBAN1 NPC1 NUCB2 NUPR1 OSER1
PCK2 PDLIM5 PER1 PHGDH PHLDA1 PHLDA2 PLOD2 PMAIP1 PNRC1 PPP1R15A PSAT1 RELB RIOK3 RIPK2 RLF SARS1 SAT1 SCGB1D2 SEC24A SEC24D SEC62 SEC63 SEL1L3 SHMT2 SLC1A4
SLC33A1 SLC38A1 SLC38A2 SLC3A2 SLC7A11 SLC7A5 SQSTM1 STC2 TARS1 TBL1X TFE3 TIMP1 TLK2 TNFRSF10B TRIB3 TSC22D1 TSC22D3 TUFT1 UGDH USP3 VEGFA WAC WARS1 WIPI1 XBP1
YARS1 ZNF165

Decreased expression (46):
- ACSL5 (acyl-CoA synthetase long chain family member 5)
- ADH1B (alcohol dehydrogenase 1B (class I), beta polypeptide)
- ADIRF (adipogenesis regulatory factor)
- ALDH5A1 (aldehyde dehydrogenase 5 family member A1)
- B3GNT1
- CDC25A (cell division cycle 25A)
- CEBPA (CCAAT enhancer binding protein alpha)
- CXADR (CXADR cell adhesion molecule)
- CYP2J2 (cytochrome P450 family 2 subfamily J member 2)
- DEFA5 (defensin alpha 5)
- FABP1 (fatty acid binding protein 1)
- FABP4 (fatty acid binding protein 4)
- FABP5 (fatty acid binding protein 5)
- FERMT1 (FERM domain containing kindlin 1)
- GATA2 (GATA binding protein 2)
- GEMIN6 (gem nuclear organelle associated protein 6)
- GPM6A (glycoprotein M6A)
- ID1 (inhibitor of DNA binding 1)
- ID3 (inhibitor of DNA binding 3)
- ID4 (inhibitor of DNA binding 4)
- ITGB1BP1 (integrin subunit beta 1 binding protein 1)
- MAD2L1 (mitotic arrest deficient 2 like 1)
- NAT1 (N-acetyltransferase 1)
- PLAC8 (placenta associated 8)
- PLN (phospholamban)
- PODXL (podocalyxin like)
- POLE2 (DNA polymerase epsilon 2, accessory subunit)
- POLG2 (DNA polymerase gamma 2, accessory subunit)
- PPARG (peroxisome proliferator activated receptor gamma)
- RARRES2 (retinoic acid receptor responder 2)
- RCN2 (reticulocalbin 2)
- RGS2 (regulator of G protein signaling 2)
- RPP40 (ribonuclease P/MRP subunit p40)
- SMYD2 (SET and MYND domain containing 2)
- SPINK1 (serine peptidase inhibitor Kazal type 1)
- SRSF7 (serine and arginine rich splicing factor 7)
- TARBP1 (tRNA guanosine 2 -O-methyltransferase TARBP1)
- TFPI2 (tissue factor pathway inhibitor 2)
- TIMM8B (translocase of inner mitochondrial membrane 8 homolog B)
- TMEM14A (transmembrane protein 14A)
- TRIM14 (tripartite motif containing 14)
- TRMT61B (tRNA methyltransferase 61B)
- TSEN2 (tRNA splicing endonuclease subunit 2)
- UNG (uracil DNA glycosylase)
- VDAC3 (voltage dependent anion channel 3)
- WWP1 (WW domain containing E3 ubiquitin protein ligase 1)
